Organism: Homo sapiens
Source: Enrichr library LINCS L1000 Chem Pert Consensus Sigs
Set type: genes differentially expressed after treatment with a drug or compound
Resource: https://maayanlab.cloud/sigcom-lincs/#/Download

Up-regulated or higher (248):
TRIM29 IGSF6 DKK3 CTPS1 LDHB GABRP RCN1 ISG20 SCG5 PFKFB3 MCTP1 CD69 AKAP12 LMNB2 FCGR2C PTRH2 GRK5 FXYD5 PPIF TATDN2 HSPH1 PLCB4 CPM IFI44L AK4
RHOBTB3 GATA3 CCT2 SUCLG2 DUSP3 PLIN2 WWC1 ZNF136 FHL1 CDC42EP3 LPIN1 CHD7 ARHGEF18 CCL19 GPX3 DUSP2 SLC43A3 PLK1 G0S2 GOLT1B SLIRP IFRD2 TOP2A IL7R IL32
BRD4 TUBA4A TEX10 CXCL6 KLRK1 KANK1 GZMB XAB2 SAMSN1 IGFBP6 RORA C1QB EIF5 ALOX5AP KRT7 GBP1 MXRA7 MKNK1 ZBTB38 COL16A1 GBE1 MZB1 ALOX15B KRT15 CCNF
SRM PTN KDM5A OAT GGH HACD3 TLR4 TSPYL5 JMJD6 NNMT CTSC MGLL MTA1 PLEK HLA-DPA1 C1QA NR1H3 INTS13 NFIB RRS1 PTPRC SLN NTRK2 RAP2A JCHAIN
HSD11B1 CD53 ELN PIP LTF TNIK RARRES1 TFAM EMP3 GNG11 ADAMTS1 CXCL9 MN1 IL17RB CALR ZBED2 ADCY9 PDE4DIP CXCL13 UBE3B LMCD1 EPS8L2 ID4 PDE8B SFRP1
P2RX5 ENC1 TYMS CYBA HPGD PFKP STEAP3 ETS1 AUTS2 TMEM43 CRYAB GBP2 MRTO4 SLC1A3 CFD TRIM14 TNPO2 TIMP4 BCL2A1 HSPB8 AKR1B1 BTK SYNM NBN IFI16
GGA3 NF1 AZGP1 TWNK EIF5A TRIP6 PIK3CD CLU DDX39A TRPS1 CHI3L1 FMO2 OXTR CYTIP FKBP11 MMP9 UGT2B28 HSPA8 FKBP5 MYC RAF1 GLIPR1 MMP3 TIMM9 TNC
BASP1 PPP1R13B TPM4 S100A9 CD58 FCGR3B TLR2 KRT14 ANXA1 DHRS9 SERPINE2 TARP CCDC51 SNTB2 TGFBR3 MRPL4 LAPTM5 CTSS MRPS12 ASPH ZYX GRWD1 MRPS2 PUF60 NDRG2
PTDSS1 SLAMF7 ME3 ABL1 GDPD5 EIF3G BICC1 CCL4 ACP5 CENPT CD52 KLF9 LGALS3BP C1R ALDOA AMIGO2 TGFB1 MS4A4A ZBTB16 RGS1 IFNG PTPRN2 NUP107 STUB1 TBC1D2B
FUT8 HOOK2 MYBL1 FLNC FARSA TSPO PSRC1 DLK1 CACNA2D2 AK1 CRK BIRC5 STXBP2 PDE4B SOX9 C3 WT1 YWHAE CCR1 KRT23 SMAD3 XAF1 PIK3R1

Down-regulated or lower (242):
A2M, AASS, ABCC3, ABCG1, ADGRG2, ADGRG6, ADIRF, AFF1, ALDH1A3, AMDHD2, ANXA10, ANXA11, ANXA3, ARG2, ARID4B, ARL6IP1, ARPP19, ASNS, ASPN, ATF3, ATF4, ATG3, ATP5F1E, ATP6V1A, ATRAID,
BANK1, BSCL2, BTBD3, CADM1, CALD1, CARHSP1, CAST, CCNB1, CCNG2, CD46, CD55, CD9, CD93, CDH1, CDK14, CEMIP, CHGA, CHMP2A, CHMP4A, CHP1, CKB, CNDP2, CNIH4, CNPY3, COL11A1,
COL15A1, COL3A1, COL5A2, COXFA4L2, CPE, CST6, CTBP2, CTH, CTNND1, CTSV, CXADR, CXCL14, CYB5R1, DCLK1, DEFB1, DEGS1, DHRS7, DIP2C, DKK1, DNMBP, DSTN, ECM1, EFNA1, EFR3A, EGLN3,
EIF2AK1, EMX2, ENOPH1, EPB41L4B, EPHA3, ERBIN, ERVMER34-1, ESM1, EZR, F2RL1, FAM120A, FAM149A, FBXL5, FBXO11, FGF13, FKBP1B, FLT1, FXYD3, G3BP2, GADD45A, GDF15, GM2A, GNAS, GREB1, GULP1,
HCFC1R1, HEBP2, HERPUD1, HINT1, HOXB13, HOXB6, HOXB7, HOXC6, HSD17B4, ID1, ID3, IDH1, IFT57, IGF2BP3, IGFBP2, ISCU, IVNS1ABP, JAG1, JAM3, KCTD12, KDR, KLK3, LAPTM4A, LDB2, LEF1,
LEFTY1, LRBA, LRRC15, LSM5, MAOA, MDK, MEX3D, MGP, MGST3, MKNK2, MMP11, MOCOS, MRPS16, MTUS1, MUC4, MYCN, NDN, NDUFB1, NDUFB4, NFATC3, NPTX2, NQO2, NR4A2, NRP1, NTAN1,
NUPR1, NVL, NXN, OLFML3, OSR2, PAGE4, PAK2, PAPSS1, PBLD, PCMTD2, PCP4, PCSK5, PDE9A, PDIA3, PIGP, PLAAT3, PLCB1, PLEKHB2, PLK2, PLPP1, PMEPA1, PNKP, POSTN, PPP3CA, PRAME,
PRKACB, PSAT1, PYCARD, QDPR, QPCT, RAB38, RAB40B, RAB4A, RAMP1, RAPGEF5, RGCC, RGS5, RLN1, RNASET2, RNF5, ROGDI, RPA3, RPS26, S100P, SARAF, SCNN1A, SCUBE2, SEMA6A, SERF2, SERINC5,
SERPINA3, SERPINB9, SERPINI1, SH3BGRL, SH3YL1, SI, SLC12A7, SLC2A10, SLC30A5, SLC39A6, SLC3A1, SMPDL3A, SNAP23, SPARCL1, SPIB, SPINK1, SPINT1, SPINT2, SPOCK1, SPRY4, SRP9, SRRM2, ST13, STEAP1, SYT1,
TACSTD2, TBC1D8, TBCA, THBD, TKTL1, TM7SF2, TMEM131, TMSB15A, TNFSF10, TPP1, TRIB2, TRIB3, TRIM2, TRPM4, TYRP1, UQCR10, WASHC4

Gene list: Nomegestrol-Acetate
